9hr propylthiouracil
Rattus norvegicus, Enrichr library TG GATES 2020

Set type: genes differentially expressed in rat or human cells and tissues after a compound
Resource: https://toxico.nibiohn.go.jp/english/

Genes (201):
Mdm2, Entpd5, Abcc4, Fdft1, Eif2b3, Bckdk, Slc22a8, Tmem144, Rrs1, Zdhhc23, Aox1, Wwc3, Fbxl5, Cldn25, Dnajc12, Tbc1d31, Foxn3, Rpf2, Gclc, Cyfip2, Snx10, Tnrc6a, Creg1, Igfals, Rnf125,
Trub1, Zfand2a, Homer1, Id4, Ptgr1, Srxn1, Pld1, Hspa1a, Ugdh, Fasn, Acsm2, Elapor1, Ppan, Pex11a, Iars1, C2cd2l, Crym, Rrp8, Arrdc3, Slc1a4, LOC102546992, Pak1ip1, Oaf, Rps24, Gpx2,
Irgm2, Tma16, Ndufaf4, Crem, Noct, Tmem184c, Aqp8, ZMIZ1OS1, Lgsn, Tom1l2, Ppcs, Klf10, Nrep, Adipor2, Inhbc, Amacr, Paqr9, Otud6b, Bnip3, Adamts7, Polr1f, LOC102554026, Pvr, Rrp12, C10h17orf58,
Nqo1, Lrp3, Hmgcr, Gnl3, R3hdm2, B3gnt2, Ugt2b7, Timm8a1, Ier3, Mcrip2, Polr3g, Slc17a3, Trim5, Taf1d, Cryl1, Zfp958l1, Heatr1, Edc3, Ctps1, Ppp1r26, Coq8a, Akr7a3, Slc34a2, Trib3, Zfp639,
Abhd5, Veph1, Zfp266, Eif4ebp3, Abhd2, LOC501038, Retreg1, Igtp, Aen, Bmf, Id2, Stac3, Clec4m, Dixdc1, Rangrf, Pla2g12a, P2ry2, Txnrd1, Nolc1, Ifrd2, Cyp26a1, Sash1, Dnaja3, Nop58, Epb41,
Ptprf, Nol8, Mafg, Tbc1d14, Parp9, Dusp6, Anpep, Enc1, Sbk1, E2f5, Amotl2, Mbnl2, Clip2, Aldh1a1, Ca2, Nr1i3, Ddx21, Sez6, Nr3c1, Lin7a, Gpatch4, Nop56, Cgn, Efna1, Eef1e1,
Gldc, Gucy1b2, Gpr146, Thrsp, Nectin2, Arpp19, Lysmd2, Slc43a1, Slc7a1, Gch1, Sesn1, Cxcl12, Tsku, Ier2, Kif26b, Htatip2, Maff, Hycc2, Asf1a, Isca1, Stat3, Coq10a, Slc3a2, Gar1, Gsta3,
Tsr1, Cav2, Pip4p2, Stk4, Csrp1, Pprc1, Akap8l, Sdad1, Cep76, Slc6a9, Golm1, Osgin1, Ndc1, Golph3l, Hes6, Cited2, Gsr, Apol9a, Abcc3, Bhlhe41, Cyp7a1, Gclm, Slc35e3, Ugt2b1, Enpp1,
Trmt6
